Gene list: Intrinsically Disordered Ews Fli GSE122535 2
Species: Homo sapiens
Database: Enrichr library RNAseq Automatic GEO Signatures Human
Study: GSE122535
Set type: genes differentially expressed between conditions of a GEO RNA-seq study

Up-regulated or higher (250):
ABCA13, AC007325.2, AC010980.2, AC012512.1, ACACA, ACADSB, ACAT2, ACLY, ACSL4, ACSS2, ACTN2, AFM, AGO4, AK7, AKAP5, AKAP7, AKR1C2, AKR1C3, ALDH1L1, ALDH2, ALDH4A1, ALDH6A1, AMBN, AMN, ARHGAP19,
ATP11C, ATP5F1A, ATP5MC3, B3GALT2, BACE2, BDH1, BHLHE22, BLMH, BLVRB, C6, C7, CAMK1G, CCDC8, CCNG1, CD79A, CDC40, CDKN1B, CELF5, CEP70, CER1, CERS4, CLUL1, CORO6, CPNE7, CRIP3,
CRLF1, CT476828.11, CT476828.22, CYYR1, DBI, DCAF7, DENND6A, DHCR7, DLGAP5, DYNC1I1, ECHDC2, EIF4B, ELP4, ESPL1, EXOC4, FAM110C, FAM117A, FCGBP, FGF11, FH, FKBP4, FLI1, FNBP1, FREM2, FRG2,
G0S2, GADL1, GAS1, GCDH, GDNF, GK, GKAP1, GNB4, GPD1L, GPR160, GPSM2, GRK2, GRTP1, GSE1, GSTM2, GSTM3P1, GYG2, H2BC10, H2BC12, H2BC13, H2BC14, H2BC17, H2BC3, H2BC6, H3C12,
H3C2, H4C2, H4C8, HAPLN1, HCAR2, HDAC1, HMGB2, HMMR, HOXB9, HS3ST4, HSD17B7, IDH1, IDI1, IFNLR1, IFT74, INPP5F, INSR, IRX3, ITGB2, ITPR3, JPH1, KCTD18, KIF14, KIT, KLF15,
KMO, LARGE2, LBR, LONRF1, LRBA, LRFN5, LRRC45, LRRC4C, LSS, MAPK8IP2, MAPKAPK3, MCM3, MEIOB, MGAT4C, MPP1, MSC, MSMO1, MVK, NIN, NMI, NOS1, NPY1R, NRN1, NT5DC2, NUCKS1,
NUP210, OBSCN, OLFML3, ORC2, OSBPL3, OTX2, PADI2, PAIP2B, PALM3, PARD6B, PARP1, PCNA, PCSK9, PCYT2, PDE6B, PECR, PEG3, PEX11A, PFKM, PGLYRP2, PHF10, PHKA2, PIR, PLCXD3, PLEKHA7,
PLIN4, PLXDC2, PM20D2, PNMA8A, POU4F1, PPARGC1B, PPP1R1A, PRKCB, PRKD1, PSRC1, PTPRF, RAP1GAP, RCOR1, RET, RHOD, RMI2, RND2, RP11-298I3.5, RP11-552J9.9, RRAGD, RUBCNL, RUMY2, SAPCD2, SCAMP1, SCML1,
SCN4A, SDK1, SEMA3D, SEPTIN5, SHANK1, SLC19A2, SLC1A4, SLC25A40, SLC25A42, SLC26A2, SLC2A4RG, SLC41A3, SLC6A9, SLITRK5, SLITRK6, SORT1, SOX1, SQLE, SULT1B1, SYNPR, TFDP1, TLL1, TM7SF2, TMEM132B, TMEM135,
TMEM170B, TMEM245, TMEM52, TMEM97, TMT1A, TMX1, TNFSF13B, TOMM6, TOX2, TPSAB1, TPSB2, TPSD1, TSPAN8, TTLL6, TUBB, UBE2T, VAV1, VEGFA, VMO1, WDR70, WNT5A, XG, YBX2, ZNF467, ZNF788P

Down-regulated or lower (250):
ABCA5, ACVRL1, ADAM19, ADAMTS4, ADGRE5, ADO, AMOTL1, ANTXR2, APLNR, APOLD1, ARL13B, ARMCX3, ARVCF, ASS1, ATL3, ATXN1, BGN, BTN2A1, C3AR1, C6orf62, CAB39, CACHD1, CACNG4, CALCB, CALD1,
CALHM2, CAPN5, CARD10, CASP3, CCDC149, CCNA1, CD276, CD36, CDC42EP4, CDH13, CDH2, CDKN1A, CFI, CGA, CHGB, CHORDC1, CHPF, CNST, COL16A1, COL19A1, COL3A1, COL5A1, COL5A2, COL6A2, COL6A3,
COTL1, CPEB2, CRIP2, CSF1, CSRNP2, CTSO, CTTNBP2NL, CXXC5, CYBRD1, DAB2, DACT2, DCBLD1, DCUN1D3, DDAH2, DGKB, DGKK, DHRS7, DKK3, DLC1, DRAXIN, DUSP5, ECE1, ECSCR, EDNRB, EGR2,
EHD3, ELF1, EPAS1, EPSTI1, ERRFI1, F2RL2, FAM114A1, FAT3, FGF1, FGL2, FILIP1L, FN1, FOSL2, FRMD4A, FYN, GADD45B, GALNT1, GALNT14, GALNT16, GALNT9, GAP43, GATA2, GNA14, GNG2, GPC1,
GSN, GUCY1A2, HARS1, HECW2, HEY1, HLA-E, HRH1, HRK, HTRA1, ID4, IER3, IER5L, IFI16, IFIT1, IFIT3, IFNGR1, IFRD1, IGF1, IGFBP5, IGHV1-3, IL13RA1, IL1A, IL1B, INSYN2B, INTS6,
IRF9, IRGQ, ISLR, ITGA1, ITGA5, ITGB8, ITPRIPL2, KDSR, KIAA1217, KLF10, L1CAM, LAMA4, LATS2, LGALS3, LMO2, LONRF3, LOXL2, LRRC8A, LRRTM4, LURAP1L, LZTS1, MAFB, MAML2, MAP3K6, MDFIC,
MEF2C, MLIP, MMP14, MMP2, MSRB3, MSX1, MYLK, MYO1B, NBL1, NEFL, NEFM, NES, NETO2, NHSL1, NR3C2, NT5E, OAF, OASL, PALM2AKAP2, PANX1, PCBP3, PCDH1, PCDH11X, PCDH7, PCSK1,
PDGFRA, PDLIM4, PGF, PHC2, PHLDB2, PLAU, PMP22, POLR3D, PPP1R3C, PTH1R, PTPN21, QPCT, RAB15, RAB31, RAG1, RAP2B, RFTN1, RGS17, RGS20, RIGI, RIT1, ROBO2, RP11-236F9.2, S100A13, S1PR1,
SAMD9, SAMD9L, SCARB2, SDK2, SEMA3A, SEMA6D, SERPINE2, SHROOM4, SIPA1L2, SKI, SLC14A1, SLC2A3, SLC35G2, SMOC2, SNAI2, SNED1, SNX33, SOX4, SPARC, SPATS2L, SSC5D, STAT1, STAT3, STMN2, SULF2,
SYT11, TFAP2A, TFEC, TGFBI, TGFBR2, TGIF1, TIMM17A, TIMP2, TNC, TNFRSF10B, TNFRSF21, TNFSF18, TNFSF8, TRAK2, TRDN, TRHDE, TRIB2, TRIM36, UBE2Q2, ULBP2, WIPI1, ZBTB10, ZNF423, ZNFX1, ZYX
